Organism: Homo sapiens
Source: Harmonizome dataset LINCS L1000 CMAP Signatures of Differentially Expressed Genes for Small Molecules
Set type: small molecule perturbation
Association: gene-small molecule associations by differential expression of gene following small molecule perturbation
Measurement: gene expression by L1000 assay

Increased expression (65):
- RPS4Y1 (ribosomal protein S4 Y-linked 1)
- HACD1 (3-hydroxyacyl-CoA dehydratase 1)
- SIDT2 (SID1 transmembrane family member 2)
- MAOA (monoamine oxidase A)
- HBE1 (hemoglobin subunit epsilon 1)
- SPINK2 (serine peptidase inhibitor Kazal type 2)
- KIAA0930 (KIAA0930)
- S100P (S100 calcium binding protein P)
- ME1 (malic enzyme 1)
- AP2S1 (adaptor related protein complex 2 subunit sigma 1)
- SERPINB1 (serpin family B member 1)
- TFF1 (trefoil factor 1)
- TMEM158 (transmembrane protein 158)
- SPARC (secreted protein acidic and cysteine rich)
- ALDH1A2 (aldehyde dehydrogenase 1 family member A2)
- RAD23B (RAD23 nucleotide excision repair protein B)
- HDLBP (high density lipoprotein binding protein)
- S100A7 (S100 calcium binding protein A7)
- CSTB (cystatin B)
- NT5DC2 (5'-nucleotidase domain containing 2)
- LGALS3BP (galectin 3 binding protein)
- 1060P11.3
- ITM2A (integral membrane protein 2A)
- MAGED1 (MAGE family member D1)
- COL6A3 (collagen type VI alpha 3 chain)
- UQCR10 (ubiquinol-cytochrome c reductase, complex III subunit X)
- STS (steroid sulfatase)
- MINDY1 (MINDY lysine 48 deubiquitinase 1)
- LYN (LYN proto-oncogene, Src family tyrosine kinase)
- SERPINE2 (serpin family E member 2)
- HLA-DQB1 (major histocompatibility complex, class II, DQ beta 1)
- LIMA1 (LIM domain and actin binding 1)
- AFP (alpha fetoprotein)
- PI3 (peptidase inhibitor 3)
- MN1 (MN1 proto-oncogene, transcriptional regulator)
- HLA-DQA1 (major histocompatibility complex, class II, DQ alpha 1)
- POLR2E (RNA polymerase II, I and III subunit E)
- THY1 (Thy-1 cell surface antigen)
- BID (BH3 interacting domain death agonist)
- HMGCS2 (3-hydroxy-3-methylglutaryl-CoA synthase 2)
- TAF10 (TATA-box binding protein associated factor 10)
- DLK1 (delta like non-canonical Notch ligand 1)
- ALDH5A1 (aldehyde dehydrogenase 5 family member A1)
- EEF1A2 (eukaryotic translation elongation factor 1 alpha 2)
- TPD52L1 (TPD52 like 1)
- MMP9 (matrix metallopeptidase 9)
- RAMP1 (receptor activity modifying protein 1)
- CLEC11A (C-type lectin domain containing 11A)
- SORD (sorbitol dehydrogenase)
- SLC1A1 (solute carrier family 1 member 1)
- COL6A1 (collagen type VI alpha 1 chain)
- NDN (necdin, MAGE family member)
- SLC37A4 (solute carrier family 37 member 4)
- PEG3 (paternally expressed 3)
- GPC1 (glypican 1)
- NID2 (nidogen 2)
- AEBP1 (AE binding protein 1)
- LRRC15 (leucine rich repeat containing 15)
- STK39 (serine/threonine kinase 39)
- SPINK1 (serine peptidase inhibitor Kazal type 1)
- TLE5 (TLE family member 5, transcriptional modulator)
- RAB25 (RAB25, member RAS oncogene family)
- RETREG1 (reticulophagy regulator 1)
- COXFA4L2 (cytochrome c oxidase hypoxia associated subunit FA4L2)
- BEX1 (brain expressed X-linked 1)

Decreased expression (123):
- GNLY (granulysin)
- SLC30A1 (solute carrier family 30 member 1)
- SLC38A2 (solute carrier family 38 member 2)
- CEBPB (CCAAT enhancer binding protein beta)
- MAT2A (methionine adenosyltransferase 2A)
- KIAA0485
- GZMB (granzyme B)
- PMAIP1 (phorbol-12-myristate-13-acetate-induced protein 1)
- CDK5R1 (cyclin dependent kinase 5 regulatory subunit 1)
- PEG10 (paternally expressed 10)
- SLC20A1 (solute carrier family 20 member 1)
- XIST (X inactive specific transcript)
- JADE2 (jade family PHD finger 2)
- ZFP36L2 (ZFP36 like 2 zinc finger CCCH-type)
- SRSF7 (serine and arginine rich splicing factor 7)
- CAMK2N1 (calcium/calmodulin dependent protein kinase II inhibitor 1)
- SAP30 (Sin3A associated protein 30)
- DUSP5 (dual specificity phosphatase 5)
- CD24 (CD24 molecule)
- TMPRSS3 (transmembrane serine protease 3)
- SLC5A3 (solute carrier family 5 member 3)
- MCL1 (MCL1 apoptosis regulator, BCL2 family member)
- SRSF11 (serine and arginine rich splicing factor 11)
- SERPINE1 (serpin family E member 1)
- RBM15 (RNA binding motif protein 15)
- TKTL1 (transketolase like 1)
- RPP38 (ribonuclease P/MRP subunit p38)
- MT1G (metallothionein 1G)
- IER3 (immediate early response 3)
- RHOB (ras homolog family member B)
- ADH1B (alcohol dehydrogenase 1B (class I), beta polypeptide)
- CDC42EP4 (CDC42 effector protein 4)
- MYC (MYC proto-oncogene, bHLH transcription factor)
- ARID4B (AT-rich interaction domain 4B)
- CDKN2AIP (CDKN2A interacting protein)
- BAMBI (BMP and activin membrane bound inhibitor)
- IL18 (interleukin 18)
- MT1HL1 (metallothionein 1H like 1)
- MT1E (metallothionein 1E)
- ADRB2 (adrenoceptor beta 2)
- SMAD3 (SMAD family member 3)
- GZMH (granzyme H)
- TFAP2A (transcription factor AP-2 alpha)
- THAP12 (THAP domain containing 12)
- PLK2 (polo like kinase 2)
- DNAJB1 (DnaJ heat shock protein family (Hsp40) member B1)
- CXCL11 (C-X-C motif chemokine ligand 11)
- MT2A (metallothionein 2A)
- NFIL3 (nuclear factor, interleukin 3 regulated)
- CEBPD (CCAAT enhancer binding protein delta)
- USP1 (ubiquitin specific peptidase 1)
- ARHGEF3 (Rho guanine nucleotide exchange factor 3)
- IDO1 (indoleamine 2,3-dioxygenase 1)
- BTG1 (BTG anti-proliferation factor 1)
- MT1X (metallothionein 1X)
- IL1R1 (interleukin 1 receptor type 1)
- KMT5B (lysine methyltransferase 5B)
- CLU (clusterin)
- IFRD1 (interferon related developmental regulator 1)
- SPRY2 (sprouty RTK signaling antagonist 2)
- FGFR1 (fibroblast growth factor receptor 1)
- SPP1 (secreted phosphoprotein 1)
- ETS2 (ETS proto-oncogene 2, transcription factor)
- TGFBR3 (transforming growth factor beta receptor 3)
- CCNF (cyclin F)
- PLIN2 (perilipin 2)
- TRPS1 (transcriptional repressor GATA binding 1)
- CLK4 (CDC like kinase 4)
- RYBP (RING1 and YY1 binding protein)
- TSC22D3 (TSC22 domain family member 3)
- MCTP1 (multiple C2 and transmembrane domain containing 1)
- VTCN1 (V-set domain containing T cell activation inhibitor 1)
- CGRRF1 (cell growth regulator with ring finger domain 1)
- CEBPG (CCAAT enhancer binding protein gamma)
- CLEC2B (C-type lectin domain family 2 member B)
- IER2 (immediate early response 2)
- ARL4A (ARF like GTPase 4A)
- POLR1C (RNA polymerase I and III subunit C)
- HOXA5 (homeobox A5)
- KRT5 (keratin 5)
- FOXO3 (forkhead box O3)
- C1QB (complement C1q B chain)
- CASP3 (caspase 3)
- PALMD (palmdelphin)
- SESN1 (sestrin 1)
- LRIG1 (leucine rich repeats and immunoglobulin like domains 1)
- C21orf91 (chromosome 21 open reading frame 91)
- ARAP2 (ArfGAP with RhoGAP domain, ankyrin repeat and PH domain 2)
- CDCA4 (cell division cycle associated 4)
- CDC25A (cell division cycle 25A)
- GCH1 (GTP cyclohydrolase 1)
- DUSP1 (dual specificity phosphatase 1)
- PDGFA (platelet derived growth factor subunit A)
- MT1H (metallothionein 1H)
- PFKFB3 (6-phosphofructo-2-kinase/fructose-2,6-biphosphatase 3)
- HAUS3 (HAUS augmin like complex subunit 3)
- DDIT4 (DNA damage inducible transcript 4)
- CD8A (CD8 subunit alpha)
- NR4A2 (nuclear receptor subfamily 4 group A member 2)
- RND3 (Rho family GTPase 3)
- KLF5 (KLF transcription factor 5)
- SRGN (serglycin)
- RRS1 (regulator of ribosome synthesis 1)
- GPR171 (G protein-coupled receptor 171)
- KLF9 (KLF transcription factor 9)
- NET1 (neuroepithelial cell transforming 1)
- DKK1 (dickkopf Wnt signaling pathway inhibitor 1)
- FKBP5 (FKBP prolyl isomerase 5)
- RGS2 (regulator of G protein signaling 2)
- NRIP1 (nuclear receptor interacting protein 1)
- EED (embryonic ectoderm development)
- RAD9A (RAD9 checkpoint clamp component A)
- XBP1 (X-box binding protein 1)
- TGIF1 (TGFB induced factor homeobox 1)
- TP53BP2 (tumor protein p53 binding protein 2)
- EIF5 (eukaryotic translation initiation factor 5)
- PGAP1 (post-GPI attachment to proteins inositol deacylase 1)
- ZBTB16 (zinc finger and BTB domain containing 16)
- DUSP6 (dual specificity phosphatase 6)
- TGFBR2 (transforming growth factor beta receptor 2)
- ZNF232 (zinc finger protein 232)
- IFI44 (interferon induced protein 44)
- MT1F (metallothionein 1F)

Gene set: BRD-K87909389_alvocidib_MCF10A_3_h_0.04_um
